Gene list: FGB
Species: Homo sapiens
Database: Harmonizome dataset LINCS L1000 CMAP CRISPR Knockout Consensus Signatures
Description: fibrinogen beta chain. The protein encoded by this gene is the beta component of fibrinogen, a blood-borne glycoprotein comprised of three pairs of nonidentical polypeptide chains. Following vascular injury, fibrinogen is cleaved by thrombin to form fibrin which is the most abundant component of blood clots. In addition, various cleavage products of fibrinogen and fibrin regulate cell adhesion and spreading, display vasoconstrictor and chemotactic activities, and are mitogens for several cell types. Mutations in this gene lead to several disorders, including afibrinogenemia, dysfibrinogenemia, hypodysfibrinogenemia and thrombotic tendency. Alternatively spliced transcript variants encoding different isoforms have been found for this gene. [provided by RefSeq, Jun 2014] (NCBI Entrez Gene Database, 2244)
Link: https://ncbi.nlm.nih.gov/gene/2244
Set type: gene perturbation
Association: gene-gene associations by differential expression of gene A following perturbation of gene B
Measurement: gene expression by L1000 assay

Increased expression (250):
CSTA, NTS, IKZF1, BASP1, KRT6A, CARMIL1, CETN2, WNT5A, CXCL13, MMP12, NQO1, S100A9, LITAF, CALML3, ENPP2, SLC4A1, CHST2, CEACAM5, FXYD3, LY6D, SELENBP1, NEFH, IMPA2, LTF, ITPR1,
GJA1, MAD2L1, IL2RG, S100A12, CTSH, WFDC2, PRKAR2B, IRF8, TBC1D9, AKR1C2, CD3E, SLC22A4, CYP2B6, VEGFA, ALDH2, POLE2, SERPINB3, GUCY2C, HLA-DOB, CPOX, TMT1A, COXFA4L2, MDFIC, RAD23B, IL7R,
LPAR1, CDS1, SERPINA1, CA12, ZBTB18, RUBCNL, LYN, ABCC4, PF4, CDC42EP4, AKR1C1, CSF2RB, KRT6B, CHIT1, FGL2, RELB, SPRR1B, MARCKS, NSDHL, SFN, ECT2, ALDH3A1, LTBP1, IL7, CCP110,
EFEMP1, TP63, RBM3, CCL19, VSNL1, BLVRB, PACSIN3, CLEC4A, PIR, SPINK5, ADAM28, LY75, SOD2, IGSF6, CAPG, CEACAM6, PGD, MNDA, PGC, LGALS2, THBD, MMP9, FZD5, ZNF589, GNAQ,
ARPP19, GFPT2, CNTNAP2, SPRR1A, GPX2, NIPSNAP2, PTGES, CLEC7A, NTRK2, BLNK, SPINT2, KRT16, COL4A5, PLBD1, ZNF423, SLC16A1, SLC6A8, SERPINF1, S100A7, CYP1B1, PARM1, CCNA2, HELLS, TADA2A, TBX2,
H2AZ2, DEFB4A, FGR, RTN1, YWHAH, CD86, LTA4H, GCLC, PITX1, DHCR24, BICC1, CD1C, CEP15, FECH, MSMB, DUOX1, TPD52L1, CAMP, TMC5, PRKDC, DCUN1D1, BANK1, EIF4B, SHTN1, PSTPIP2,
NDP, TYMP, AGR2, PRB3, CSGALNACT1, HLA-DMB, CD2, P3H2, SEPHS1, SPRR3, PRPS2, EPHB2, DCK, SNAP25, AMMECR1, SPRR2B, MS4A1, HMGB3, PSPH, OPA1, FYB1, CHI3L2, LY86, VBP1, DLGAP5,
SERPINB9, RNASE6, SCGB1A1, IER3IP1, TMEM168, DSG3, TMEM165, ANO10, EIF4E, PDE4B, NELL2, PRR7, YWHAQ, CD1A, ACP3, MINDY1, LYZ, COL6A3, GTPBP8, HCK, NBL1, MIPEP, IDH2, CD177, RNF167,
G3BP2, DEPDC1B, PDSS1, S100A8, AHCYL2, TCEA1, GSTP1, CXCL9, TFCP2L1, PDZD8, AKR1C3, NRGN, CLEC10A, SEMA4A, KIF20A, TFDP2, GDI2, CHP1, GALNT7, MRS2, AHSP, R3HDM2, CDH1, FPGT, IDO1,
ADAMDEC1, NEK2, MICU2, TMEM14B, MPP1, MOCOS, TRA2A, CA2, HSD11B1, CLCA2, PRDX2, OBI1, GALNT12, CADPS2, MAP2K6, CRYM, NAAA, CDH3, NAA50, SULT1B1, BIRC3, EDEM1, OPHN1, TOR3A, SFRP1

Decreased expression (249):
GNAS, IFIT1, IFI44L, ISG15, IFI6, IFI27, MX1, HSPA1A, IFI44, PODXL, ASS1, ASPN, BCHE, OAS1, PEG10, LY6E, CHAC1, HLA-B, OXTR, AMDHD2, MFAP5, IFIT3, PROM1, HMOX1, RSAD2,
FABP4, TIMP3, IRF7, PDGFD, CLEC2B, OAS3, CANT1, HERC5, TENT5A, COL11A1, KRT18, ATF3, SYNM, ECM1, IFI35, OAS2, SCRG1, RIGI, TFPI2, MSX1, BST2, DNAJC12, ABCB1, PLAAT1, ATP5F1E,
TUBB2B, HSD17B2, FHL1, GPX3, SLC75A1, HERC6, MXRA7, NT5E, SERPINA5, QPRT, PCK1, THBS2, DHRS2, PLAAT3, GOLGA8A, VGLL4, CD99, CXADR, ENPEP, SGCE, MX2, SULT2A1, TPP1, CRYAB, INAVA,
LMO2, PLIN2, IL13RA2, PRSS8, USP18, RPS27L, KRT8, TM4SF1, UGT2B4, ANGPT2, STK10, PLAT, PTN, ABAT, ZBTB10, SP110, RTP4, BBOX1, SLC2A10, A2M, MXRA5, KCNB1, MET, CREM, MPRIP,
CEACAM1, JMJD6, BANP, IFITM3, PCOLCE2, HEY1, SRPX, DYNLL1, LECT2, CDH2, NKX2-2, ADGRF5, SAMD4A, TNFRSF1A, IFIH1, CTSA, IL6R, UBE2L6, MPDZ, IFIT2, BEX4, MRPS30, MMRN1, PLK2, POLR2D,
INHBE, CYFIP2, SOX11, CP, FKBP11, HLA-C, SLIT2, KLK5, RAMP1, GMFG, FABP1, PDGFRA, NPTX2, BHMT2, ERG, HLA-F, HSPB1, GOLGA8H, TRIB1, TAC1, SDC3, DUSP5, ALDH8A1, SEMA5A, MBL2,
PRUNE2, TIMM8B, NPC1, CYP3A5, XAF1, REXO2, GREM1, NEU1, DCHS1, TSC22D2, ACTN1, ALDOB, PIEZO1, EFNA1, LINC00623, ALAS1, TRIM14, IFIT5, AREG, CXCL10, SERPING1, TRIB3, KLF6, ZFHX4, NPY1R,
CLIC5, PXDN, RGS2, AZGP1, LIPG, TSPAN12, PCP4, PPP1R14B, RASGRP3, CCN3, LGALS4, CDO1, LPIN1, HMGCS1, SPINK2, PMAIP1, FSTL1, RBM34, SC5D, S100A10, CRP, UPP1, DCX, CYP2J2, LGALS3BP,
PDLIM2, TMEM140, KRT7, MVP, RGS16, C21orf91, ADGRG6, MUC2, CTSD, REG3A, GBP2, OASL, SH3BGRL3, STAP2, GADD45A, PPFIBP1, GGH, SMAD3, PTTG1IP, AFM, TIPARP, GPX7, ARG2, CCND2, APOA1,
FEZ1, ARID4A, NID1, FOLR1, SGCG, CASP10, PARP12, TLR4, ASPH, CBS, CD320, SLC6A1, TNFRSF10B, FGFR1, REEP1, IRX5, SF3B2, CLDN3, GYS2, PAM, LOC283683, SLC2A2, AKAP12, TAP1
